CRCGN016_MCF10A.TP53.M_24H:F20
Homo sapiens, Harmonizome dataset Carcinogenome Chemical Perturbation Carcinogenicity Signatures

benzo(a)pyrene 32.31 um perturbation at 24 h in MCF10A.TP53.M (Carcinogenome)

Set type: small molecule perturbation
Association: gene-small molecule perturbation associations by differential expression of gene following small molecule perturbation
Measurement: gene expression by L1000 assay

Increased expression (13):
MAMLD1, GNAI1, ABHD4, ADO, TCFL5, FGFR4, ABTB2, EDEM1, CDC25B, GNA15, CASP7, ACBD3, FADD

Decreased expression (17):
KIF20A, GRWD1, LSM5, COTL1, HMG20B, MAPKAPK3, ATP5F1E, CORO1A, URGCP, CYP20A1, AVL9, CIDEB, LOC107986346, TRAPPC6A, ATP5ME, PIH1D1, GGCT
